Organism: Mus musculus
Source: Enrichr library TF-LOF Expression from GEO
Set type: genes differentially expressed after knockdown, knockout, mutation or overexpression of the named gene
Resource: http://www.ncbi.nlm.nih.gov/geo/

Up-regulated or higher (879):
1700088E04Rik, 1700109H08Rik, 1810015C11Rik, 2310022A10Rik, 2410002F23Rik, 2510009E07Rik, 2610035D17Rik, 2700033N17Rik, 3010031K01Rik, 3830612M24, 4933427D14Rik, 5430406J06Rik, 5730409K12Rik, 6330415B21Rik, 9130024F11Rik, 9430081H08Rik, 9930031P18Rik, A130010C12Rik, A730054J21Rik, A930004J17Rik, A930005H10Rik, Aatf, Abat, Abcf2, Abtb3,
Acad9, Acot8, Actl6a, Actr3b, Adam23, Adamts18, Adamts19, Adgrb3, Adi1, Adk, Adnp2, Aebp2, Agap1, Agfg1, Ahsa2, AI836003, Akap17b, Akap5, Akap9, Alcam, Aldoc, Ank3, Anks3, Ano8, Antkmt,
Antxr1, Anxa3, Ap1m1, Apcdd1, Hap1, Aph1a, Arfgap2, Arl14ep, Arl4a, Arl4c, Arl4d, Arl5a, Arpp21, Arrdc4, Ascl1, Asxl1, Ate1, Atg2a, Atp10d, Atp1b1, Atp5f1a, Atrip, Auts2, Bahcc1, BC017647,
BC024659, BC030476, BC046404, Bcan, Bcap29, Bcl2, Bcl7c, Bhlhe22, Bltp2, Blvra, Bmpr1b, Brinp2, Brwd1, Bud13, C030014I23Rik, C130057N11Rik, C130093G08Rik, C230098O21Rik, C730026J16, C78339, Ca14, Cacna2d1, Cacna2d2, Cadps, Calb2,
Calml4, Capn5, Capn6, Capza1, Carhsp1, Carmil3, Cat, Cav1, Cbln1, Ccdc112, Ccdc3, Ccdc88a, Ccnd1, Ccnd2, Ccnd3, Ccng2, Ccnt2, Cct4, Cd164, Cdc20, Cdca7, Cdh13, Cdh4, Cdk5r1, Cdk6,
Cdon, Cdpf1, Celf6, Celsr1, Celsr3, Cemip, Cemip2, Cep112, Cep15, Cert1, Chchd6, Chd5, Chga, Chic2, Chmp6, Chrna4, Chst15, Chtf8, Cib2, Cited2, Ckb, Cldn12, Clic6, Clvs1, Cnot3,
Cntn2, Col22a1, Copg2os2, Cotl1, Cox6c, Cpne4, Cpsf6, Creb5, Crtc3, Csmd2, Csnk1d, Csrp2, Ctc1, Scp2, Cux1, Cxcl12, Cxxc4, Cyb5r3, Cygb, Cyp2d22, Cyria, Cyrib, D4Ertd681e, Dab1, Dcaf15,
Dcbld1, Dck, Dclk2, Dct, Dctn1, Dctn3, Ddit4, Ddit4l, Ddx1, Dennd11, Dgkb, Dhrs4, Dido1, Diras2, Dkk3, Dleu7, Dlk1, Dlst, Dlx1, Dlx1as, Dlx2, Dmrt3, Dmwd, Dner, Dok5,
Dpp6, Dus1l, Dusp14, Dusp16, Dusp26, Dusp6, Dvl1, Dync1i2, Dynlrb2, E130308A19Rik, E2f2, E2f4, E430026H10Rik, Echdc2, Eci2, Ecrg4, Ednrb, Eef1b2, Eef2, Efna5, Efnb2, Egfl7, Eif3i, Eif4b, Elavl2,
Elmod1, Emb, Eme1, Emsy, Emx1, Enah, Enpp4, Eomes, Epb41l1, Epb41l4a, Epha3, Epha5, Ephb1, Ercc6l2, Ergic1, Esrrg, Etl4, Etv1, Evi5, Evi5l, Faap100, Faf1, Fam13b, Fam181b, Fam220a,
Fam98b, Fanca, Fbln1, Fbrsl1, Fbxo21, Fbxo31, Fbxw2, Fcgrt, Fez2, Fezf2, Fgf15, Fgfr1op2, Fgfr3, Fhl1, Fibp, Fjx1, Flrt1, Fmnl2, Fn1, Fosl2, Foxo6, Foxp2, Foxp4, Frat2, Frmd4a,
Fryl, Fzd10, Fzd2, Fzd9, Gabrb3, Gabrg2, Gad1, Gad2, Gadd45gip1, Galnt17, Galnt9, Gas7, Gfpt1, Ggct, Galt, Gins3, Gjd2, Glcci1, Glipr2, Glra2, Glrx2, GM19831, Gm9983, Gmip, Gnai1,
Gnaz, Gng3, Gng4, Gnpat, Got2, Gpc3, Gpcpd1, Gpd2, Gpm6a, Gpm6b, Gpr156, Gpr176, Gpr19, Gpr88, Gprasp1, Gprasp2, Gprin1, Gria3, Grin3a, Grip1, Grm4, Gspt2, Gstm7, Gtpbp2, Gucy1a1,
H19, H2ac10, H3f3b, H4c17, H4c18, H4c9, Hapstr2, Hbb-bh1, Hbp1, Hdhd2, Hdlbp, Helz, Hey1, Hey2, Hif3a, Hip1r, Hipk2, Hmgb2, Hmgcs1, Homer2, Hs3st1, Hs3st3b1, Hs6st2, Hsd17b8, Hspb8,
Htatip2, Id1, Id2, Id4, Ide, Ifitm2, Ifngr2, Ift74, Igf1r, Igf2bp3, Igfbp2, Igsf11, Igsf3, Il18, Ildr2, Ino80c, Inpp5f, Insyn2b, Iqgap2, Irak1, Irs2, Irx3, Isl1, Itm2b, Itpk1,
Itprid2, Jph1, Jph4, Kansl1l, Kcnd2, Kcne5, Kcnip1, Kctd10, Kctd2, Kctd20, Kctd6, Kdm5a, Kif2c, Kit, Klf3, Klf7, Klhdc8b, Klhl25, Klhl5, Kndc1, Krit1, Lck, Ldha, Lemd1, Lhx5,
Lima1, Limch1, Limk2, Lin7a, Lix1, Lmo4, Lpar1, Lrig3, Lrp11, Lrp4, Lrrc1, Lrrc23, Lrrn3, Ltbp1, Ltbp3, Lum, Luzp2, Lxn, Ly6e, Lypd1, Lypd6, Lyz1, Maml2, Map2, Map2k3,
Map3k1, Map6, Mapre1, Mapt, Marchf4, Masp1, Matr3, Mbip, Mcm6, Mdk, Med12, Megf10, Meis1, Metrn, Mfap2, Mgarp, Mia, Miat, Mims2, Minar2, Mir181a-1hg, Mir503hg, Mlf1, Mllt1, Mllt3,
Mmd2, Mpped1, Mpv17l2, Mrrf, Msi2, Msmo1, Msx3, Mt1, Mtf1, Mtif2, Mxra7, Mybl2, Myl6, Mylpf, Myt1, Nadk, Nalf1, Nap1l5, Ncbp3, Nckap5, Ncoa1, Ndfip1, Ndrg1, Ndrg2, Ndst2,
Ndufb9, Nectin3, Nedd9, Nefm, Neurod2, Neurog2, Nfatc4, Nfia, Nfib, Nfic, Nfix, Nhsl1, Nipbl, Nkd1, Nkx2-3, Nln, Nme3, Nme4, Nme5, Nme7, Nnat, Noazfp, Notch3, Nphp4, Npy,
Nrn1, Nrp1, Nrxn2, Nrxn3, Nsd2, Nsmf, Nt5c3b, Ntng1, Nuak1, Nuak2, Nudt4, Nup62, Nxph4, Ogn, Olfm1, Olfml2b, Olig1, Onecut2, Oprl1, Orai1, Orc6, Osbpl5, Otx2, P3h3, Pacsin1,
Pafah1b3, Paip1, Pak3, Pank1, Panx1, Papss1, Parm1, Pars2, Pawr, Pbx1, Pbx3, Pbx4, Pcgf1, Pcgf5, Pcnp, Pcp4l1, Pcyt1b, Pdcd4, Pde1b, Pde4dip, Pdhb, Pdlim4, Pdxdc1, Pdzrn3, Pdzrn4,
Peg3, Pgk1, Phip, Phlda1, Pi4k2b, Pibf1, Pid1, Pigt, Pin4, Pipox, Pisd-ps1, Pisd-ps3, Pkia, Pknox2, Pla2g12a, Plaa, Plch2, Plcl2, Plekha1, Plekhf2, Plk3, Plp2, Plppr1, Plxnd1, Pnma2,
Podxl2, Pon2, Pou6f1, Ppdpf, Ppp1r14a, Ppp1r1a, Ppp1r1b, Ppp1r3g, Ppp1r9a, Ppp2r1b, Ppp2r2b, Prdm2, Prdx2, Prex1, Prf1, Mbp, Prkar1a, Prkcd, Prkd1, Prmt2, Prokr1, Prom1, Prox1, Prr13, Prr15,
Prrc2a, Psmd14, Ptch1, Ptpn12, Ptpn21, Ptprd, Pygb, Pygl, Rab11b, Rab14, Rab21, Rab26os, Rab3d, Rab5b, Rab5if, Rab8b, Rab9b, Rabgap1, Rad54b, Rai1, Rap1gap, Rarb, Rarres2, Rasgrp1, Rasl11b,
Rassf2, Rbbp9, Rbfox3, Rbm45, Rbm4b, Rbms3, Rbp1, Rcan2, Rccd1, Rcl1, Rem2, Resp18, Rffl, Rfx4, Rgmb, Rgs10, Rgs17, Rgs7, Rgs7bp, Rgs8, Rhbdl2, Rhbdl3, Rian, Rida, Riiad1,
Rilpl1, Rims3, Rassf4, Riox2, Ripor2, Rit2, Rmdn3, Rnd2, Rnd3, Rnf167, Rnf182, Rnf214, Snurf, Robo1, Rpf1, Rpl19, Rpl7, Rpp25, Rprm, Rps19, Rsph1, Rsph9, Rspo3, Rtl8c, Rufy2,
Runx1t1, Rusc2, Sall3, Sarnp, Scrn1, Scrt2, Sec63, Sel1l3, Selenom, Selenot, Sema4a, Sema5a, Sema6a, Sema6d, Sla, Septin6, Serinc2, Serpine2, Serping1, Serpini1, Sesn1, Setd1b, Setd7, Sfi1, Sfrp1,
Sgk1, Sgsm1, Sh3gl2, Sh3pxd2b, Shcbp1, Shd, Shisa2, Shtn1, Siah2, Sidt2, Sla2, Slc10a4, Slc15a2, Slc16a13, Slc17a6, Dda1, Slc24a3, Slc25a10, Slc25a12, Slc2a13, Slc2a3, Slc30a10, Slc32a1, Slc38a2, Slc46a1,
Slc4a8, Slc6a13, Slc6a17, Slc9a8, Slf2, Slit3, Sltm, Smoc1, Snapc3, Snca, Snhg11, Snhg18, Sorcs3, Sorl1, Sostdc1, Sox2, Sox3, Sox5, Spag9, Sparc, Spdya, Sphk2, Spire2, Spmip6, Sptbn2,
Sptlc1, Srd5a1, Srr, Srsf7, Sst, Sstr2, Stard7, Stbd1, Stk39, Stx8, Sub1, Sugp2, Sulf1, Svop, Syt1, Syt4, Taf9, Taf9b, Taok1, Tbr1, Tcf7l2, Tctn2, Tead1, Tecr, Tenm2,
Tent2, Tex2, Tfap2c, Tgfb2, Thg1l, Thtpa, Thumpd1, Tia1, Tle4, Tmcc1, Tmeff1, Tmem130, Tmem131l, Tmem145, Tmem169, Tmem178, Tmem200a, Tmem209, Tmem219, Tmem238, Tmem255a, Tmem50b, Tmem53, Tmtc2, Tnc,
Tnik, Tnrc6a, Top2a, Tpcn1, Tpi1, Tpmt, Trabd, Traf4, Triobp, Trnp1, Tro, Trp53bp1, Trps1, Tsc22d4, Tshz2, Tspan6, Tspoap1, Ttc27, Ttc3, Ttc39b, Tunar, Ubap2l, Ube2a, Ube2e3, Ube2ql1,
Ublcp1, Ubxn1, Unc5c, Usp16, Usp47, Vamp8, Vangl2, Vat1l, Vav2, Vav3, Vcam1, Vcf1, Vdac1, Vegfc, Vps35, Vps53, Vstm2a, Vstm2l, Vxn, Whrn, Wif1, Wls, Wnt7b, Wwc1, Xlr4a,
Xpnpep1, Xrcc2, Yipf6, Zbtb18, Zbtb20, Zbtb45, Zcchc12, Zdbf2, Zfhx2, Zfhx3, Zfhx4, Zfp148, Zfp276, Zfp446, Zfp524, Zfp608, Zfp663, Zfp704, Zfp715, Zfp869, Zfp871, Zic1, Zic3, Zic4, Znhit6,
Znrf2, Zswim6, Zxda, Zzef1

Gene list: smarcc2 00000000 e12dot5 embryonic cortex lof mouse gpl6887 gse45629
Study: GSE45629
